Organism: Homo sapiens
Source: Enrichr library LINCS L1000 Chem Pert
Set type: genes differentially expressed after treatment with a drug or compound
Resource: https://clue.io/

Up-regulated or higher (54):
- ACTL7A (actin like 7A)
- ADA (adenosine deaminase)
- ADAR (adenosine deaminase RNA specific)
- AKR1C2 (aldo-keto reductase family 1 member C2)
- ALDH7A1 (aldehyde dehydrogenase 7 family member A1)
- ALG12 (ALG12 alpha-1,6-mannosyltransferase)
- ALOX5AP (arachidonate 5-lipoxygenase activating protein)
- ANGPT2 (angiopoietin 2)
- AP1S1 (adaptor related protein complex 1 subunit sigma 1)
- AP1S2 (adaptor related protein complex 1 subunit sigma 2)
- ASAP3 (ArfGAP with SH3 domain, ankyrin repeat and PH domain 3)
- ATF7IP (activating transcription factor 7 interacting protein)
- BAX (BCL2 associated X, apoptosis regulator)
- BNIP3 (BCL2 interacting protein 3)
- BRCA2 (BRCA2 DNA repair associated)
- C6orf62 (chromosome 6 open reading frame 62)
- CALCRL (calcitonin receptor like receptor)
- CAPN1 (calpain 1)
- CAPNS1 (calpain small subunit 1)
- CASKIN2 (CASK interacting protein 2)
- CCL5 (C-C motif chemokine ligand 5)
- CCNA2 (cyclin A2)
- CD3E (CD3 epsilon subunit of T-cell receptor complex)
- CD93 (CD93 molecule)
- CGREF1 (cell growth regulator with EF-hand domain 1)
- COL18A1 (collagen type XVIII alpha 1 chain)
- DENR (density regulated re-initiation and release factor)
- DHRS12 (dehydrogenase/reductase 12)
- DNAH3 (dynein axonemal heavy chain 3)
- DNMT3L (DNA methyltransferase 3 like)
- DUSP7 (dual specificity phosphatase 7)
- EIF1AX (eukaryotic translation initiation factor 1A X-linked)
- EPHX2 (epoxide hydrolase 2)
- EVA1B (eva-1 homolog B)
- FAM53B (family with sequence similarity 53 member B)
- FERMT2 (FERM domain containing kindlin 2)
- FOSL1 (FOS like 1, AP-1 transcription factor subunit)
- GALR2 (galanin receptor 2)
- GBE1 (1,4-alpha-glucan branching enzyme 1)
- GYG2 (glycogenin 2)
- H4C4 (H4 clustered histone 4)
- HADHB (hydroxyacyl-CoA dehydrogenase trifunctional multienzyme complex subunit beta)
- HNRNPH2 (heterogeneous nuclear ribonucleoprotein H2)
- IFT74 (intraflagellar transport 74)
- IGHA1 (immunoglobulin heavy constant alpha 1)
- ISOC1 (isochorismatase domain containing 1)
- LOC220594
- OR10J1 (olfactory receptor family 10 subfamily J member 1)
- REX1BD (required for excision 1-B domain containing)
- TGFB2 (transforming growth factor beta 2)
- TMEM109 (transmembrane protein 109)
- XK (X-linked Kx blood group antigen, Kell and VPS13A binding protein)
- ZNF512B (zinc finger protein 512B)
- ZNF586 (zinc finger protein 586)

Down-regulated or lower (19):
ABCB6, ACTR5, ATP2B2, BRCA2, CAB39, CCND3, CCNH, DIPK2B, FGA, HERC4, HUNK, IFNA2, KCNJ12, PDE4DIP, PPIA, PTMA, RFX5, URI1, ZNF287

Gene list: CPC008 MCF7 6H-ncgc00183913-01-10.0
